Organism: Homo sapiens
Source: Enrichr library L1000 Kinase and GPCR Perturbations
Set type: genes differentially expressed after knockdown, knockout, mutation or overexpression of the named gene
Resource: https://clue.io/

Up-regulated or higher (300):
EFNA2, TRD, MED27, ST3GAL6, PRKCG, PCDHGB5, KNL1, ASF1A, OPRL1, C2CD2, DAGLA, TEFM, LAGE3, CUL2, SAA3P, FGF18, CYP7A1, GRIN2C, PLIN2, TRMT61A, LRRC47, HAPLN2, CBX8, SAYSD1, A4GNT,
RNF130, KIAA0408, ATXN8OS, GPR135, PRND, CPLANE2, SP3P, GUCY2F, H2AC18, CRACDL, ABCC9, OXT, WDR44, KITLG, BAG5, LOC57399, CASQ2, ROBO4, PIAS2, TUBA1B, FIRRM, IL36R, PCDHA10, FOXB1, RABEPK,
PSEN2, PKNOX1, NENF, ATG101, RFC1, KCNJ5, SNTB2, BTG4, GABRP, ZNF75D, CDKN2A-AS1, RAB7A, GATA3, KISS1, ATOH1, RPL10L, PRR34, FGD2, GDNF, H2AP, TRPM8, KCNH2, HEYL, BATF3, PRDM11,
CHAT, HIF1AN, SSTR3, STK11, SCAF11, CD4, DCTN1, IL18BP, GPX5, BMAL2, EEF1AKMT2, RBP4, PRAMEF10, KIF2A, LRTM1, SCN11A, DRD4, TRMT44, CRHR2, TRADD, TEX13A, CSN1S1, PRKAR2A, HDGF, RORB,
TBX21, ACR, ACSL6, COL9A2, SLIT1, NR5A1, RBL2, ZNF148, PLEKHH3, RTEL1, TREH, CLPS, LOC100134713, GPX3, CCDC134, NOC3L, SREK1IP1, H2AC15, LYPLA2, PLA2G2F, NPFF, PYGO1, OPN1SW, NDOR1, OBP2A,
TRDMT1, MAPK4, PRR11, GTPBP1, SCGB1D1, IGHA1, PRMT2IP, ASMT, CCR4, LCOR, GSTA4, PIGL, NAA60, SNRPD2, DHX34, PXMP4, ZFPL1, MGAT1, GNRH1, GRIN1, MYO3A, CHRNB4, RECQL4, PAPPA2, POLR3F,
TNPO1, PRDM16, PHLDA3, IL3, CHD5, YY1, PDE12, CEBPA, CCL16, GLP2R, DIAPH3, H3C12, H3-4, FSTL4, NPC1, CTAGE1, KRT35, SARDH, IL25, GABRA4, FKBP8, SYNPO2L, LMTK2, NOS3, SYNE1,
DLG5, WARS2, OR6A2, SSTR2, TNP2, ZNF287, COQ6, PCDHGA1, LBX1, WNT6, DKKL1, SLC25A30, MRPL44, SMAD5-AS1, ATAD5, VPS35, GPR137, HCRTR1, CLXN, FBXW10B, KCNG1, PSORS1C1, MLL4, TMEM231, TTF2,
DRD3, CCZ1, TAX1BP3, MUC3A, NAG18, ESR1, CHIA, RASGRP2, TRAT1, PAX3, KLRC4, MYO5A, TCF20, DECR1, PPP1R16B, CKMT2, CACNG2, RNASE1, IDUA, TNNI3K, DLX2, ZNF835, CRHR1, RHEB, CELA3A,
LAMA2, KCNH1, PPY2P, OR2J2, IGHG1, SPIN2A, MED16, IL12B, PSKH1, BFSP2, COQ8A, KDM3A, ZNF771, ZFTRAF1, CHRND, CSF3, FZD6, FAM76A, GRAP2, KLF12, CDK1, CRISP2, LOC100131298, PAPOLG, SHOX2,
KCNC4, SYT5, RFX3, HOXC5, BTRC, ZMYND10, HES2, ZAP70, PIK3R4, SLC12A3, ADRA1B, SOD3, IGHMBP2, IMP3, TAF6, GARNL3, PREX2, LINC01587, CDH20, CACNA1I, SEH1L, MUC6, FZD8, IFNW1, PIGG,
GJC2, MTRF1L, CAND1, KCNQ2, CDON, VPS4B, OR7A17, PRLH, ACADS, MYO19, SIL1, HTR2A, OSBPL7, ADAM18, HOXB1, GRM2, CBFA2T2, RRP9, PLCH2, PODXL2, MED9, RGSL1, TOR4A, RNF17, FBXO24

Down-regulated or lower (300):
ACADL, ADCK2, AGPS, ALDOAP2, ALOX12P2, AP1B1, APC, APOL3, APP, AQR, ARF3, ARFGAP2, ASB13, ASCL3, ATF4, ATF7IP2, ATG10, ATP10A, ATP8B2, B3GNT4, BCAS1, BCL2, BLTP1, BSCL2, BTBD18,
BTBD7, CABP5, CACNB1, CANX, CAPN2, CASP6, CAT, CCK, CCT8, CD1A, CDC14A, CDC37L1, CDH7, CDK10, CDK2AP2, CDK5RAP3, CHRNA2, CIITA, CLEC1A, CLK3, CNGB3, CNKSR1, CNTN1, COA7, COX16,
CPAP, CREBZF, CROCCP2, CTNNA3, CYBC1, CYP4A11, CYP4A22, CYTH1, DAP, DAPK2, DGCR11, DNAAF2, DNAH3, DNAJC9, DONSON, DOP1A, EFR3B, EIF2B1, EIF3D, EIF4ENIF1, ELAVL4, ELF1, ELP3, ENO2, ENSA,
ENTPD4, ETV7, EXOC7, EXOG, FADS1, FAM193B, FBXO42, FGF23, FKBP15, FMO6P, GABPA, GABRR2, GALT, GFOD2, GIGYF2, GMPR2, GNAO1, GOLGA1, GOLGA8G, GOT2, GPC5, GPR107, GPR12, GPR75, GRHPR,
GSN-AS1, H4C2, H4C5, H4C6, HFE, HIVEP2, HNRNPD, HP1BP3, IFNA14, IHH, IK, IL2, IL22, INTS9, IQGAP1, IRF3, KANK1, KANSL1L, KAT8, KBTBD11, KCNK10, KIR3DX1, KLHL12, LARGE1, LIMD1,
LINC01963, LOC100506168, LOC100506469, LOC100507009, LOC100507619, LOC283683, LPCAT4, LRRC23, MAGI1, MAP2K2, MAST4, MBTPS1, MED6, MFN1, MGST3, MPV17, MSH3, MSRB2, MTMR12, MTMR2, MTREX, MYOF, NANS, NCAPD3, NCF1C,
NFX1, NIPAL3, NME8, NOCT, NOL12, NOX1, NPIPB3, NPTXR, NPY6RP, NR2C1, NSA2, NSD1, NUDT13, OPRM1, OPTN, OR1A1, OR2H1, OR5I1, OR7A5, OSBP, PAGR1, PCM1, PCNA, PCYT1A, PDE4DIP,
PDPR, PEX1, PEX10, PFN2, PGPEP1, PHF21A, PIGZ, PIK3C2B, PIK3C3, PISD, PIWIL2, PLEKHM2, PLK3, PMPCA, POLG2, PPIA, PPIB, PPP1R12B, PRAMEF12, PRDM1, PRDM2, PRP4K, PSMB2, PSMC3, PSMC5,
PSMD2, PTPN11, PTPRD, R3HCC1, RAB26, RANBP2, RAPGEF2, RBM15, RCBTB1, RCHY1, RFPL2, RFPL3, RGR, RHAG, RMDN3, RNF146, RSRC2, RUSF1, SC5D, SCAND2P, SCAPER, SCNN1G, SENP2, SIN3B, SLC12A6,
SLC18A1, SLC5A7, SLFN12, SMARCA5, SMG5, SMG8, SNAP25, SNX17, SNX29, SOCS6, SP140, SRGN, SRP54, SRSF4, ST20, ST3GAL2, STAT2, STX17, STX3, SUN1, SYNC, SYNGR1, SZT2, TAAR3P, TAF6L,
TCP10L3, TEP1, TEX261, TGFBRAP1, TMC6, TMC7, TMEM140, TMEM53, TP53BP1, TPD52, TPM2, TRAM1, TRIM14, TRPM4, TTC28, U2SURP, UBC, UBE2NL, UCK2, UCN, UGGT1, ULK4, UPK2, URGCP, UROD,
USO1, USP25, USP34, VPS13C, VPS8, WDR4, XPC, YME1L1, ZBTB1, ZBTB5, ZDHHC3, ZKSCAN3, ZMYM5, ZNF195, ZNF221, ZNF236, ZNF384, ZNF419, ZNF44, ZNF512B, ZNF544, ZNF586, ZNF614, ZNF638, ZSCAN12

Set: GABRB3 knockdown 96h A375
